# Genes Changed In NPCs After HTT Knock Down GSE118088

Organism: Homo sapiens
Source: Enrichr library HDSigDB Human 2021
Set type: gene signatures collected for Huntington's disease research
Resource: https://www.hdinhd.org/

Genes (660):
A4GALT, ACOT1, ACOT2, ACTA2, ACVRL1, ADAM12, ADAMTS6, ADAMTSL2, ADGRA2, ADGRF4, ADGRG1, ADGRL4, AFAP1L2, AFF3, AK4, AK4P3, ALDH1A3, AMIGO2, ANGPT2, ANGPTL1, ANGPTL4, ANGPTL7, ANK1, ANK3, ANKRD1,
ANKRD37, ANTXR1, ANXA1, AP2A1, APBA1, ARHGAP24, ARHGDIB, ARHGEF6, ARRDC4, ASIC4, ASPNAT, ASS1, ATP1A3, ATP1B1, ATP1B2, ATP8A2, B3GALNT1, B3GALT5, B3GAT1, B4GALNT1, BAALC, BACE2, BCAM, BEGAIN, BEX1,
BEX2, BIRC7, BRINP2, BSCL2, BST2, BTBD17, C1QL1, C1QTNF7, C5AR1, C7, CA12, CACNA1H, CACNA2D1, CACNA2D4, CACNG7, CADPS, CALB1, CALCR, CARD6, CBLN2, CCDC152, CCDC3, CCDC85A, CCKBR, CCL2,
CCN1, CCNE1, CCSER1, CD36, CD68, CD82, CD99, CDC42BPG, CDCA7, CDCP1, CDH11, CDH3, CDH7, CDH8, CDKN2A, CDKN2B, CEMIP, CEND1, CFAP77, CFAP91, CHI3L1, CHRNA3, CHRNB4, CHST1, CILP2,
CKB, CLEC18A, CLEC18B, CLEC18C, CLIC6, CMKLR1, CMYA5, CNIH2, CNN1, CNR1, CNTN3, CNTN5, CNTNAP2, COL12A1, COL13A1, COL14A1, COL1A1, COL1A2, COL25A1, COL3A1, COL4A3, COL4A4, COL4A6, COL5A2, COL5A3,
COL6A2, COL8A1, COMT, COPZ2, CPLX2, CPNE4, CPNE7, CPT1B, CRH, CRHBP, CRIP1, CRPPA, CRYBG1, CRYM, CSMD1, CSPG4, CTHRC1, CXCR4, CYTL1, DACH1, DACT1, DAPL1, DCLK1, DDC, DDR2,
DIRAS1, DISP1, DKK1, DKK4, DLGAP1, DMRT3, DMRTA1, DMTN, DNAJA4, DNAJC5B, DPYSL3, DTL, DUSP1, DUSP10, DUSP26, EDNRA, EEF1A2, EEPD1, EFEMP1, EGFL7, EGLN3, EGR3, EHHADH, EMID1, EMILIN2,
EMILIN3, EMX2, EMX2OS, ENOX1, EPB41L4B, EPCAM, EPHA4, EPHA7, EPHB1, EPS8L2, ERP27, EYA4, F10, F12, F13A1, F2RL2, FABP4, FAIM2, FAM181B, FAM20A, FAM50B, FAP, FAT3, FBLN2, FBN2,
FER1L4, FGF14, FGFR3, FIBCD1, FIBIN, FMN1, FN1, FOXF1, FOXS1, FREM2, FRRS1L, FYB2, FZD10, G0S2, GABRA5, GABRB3, GABRG3, GALNT6, GAS6, GATA6, GBP1, GBP2, GBP3, GCH1, GCHFR,
GCK, GCNT2, GFRA2, GIPC3, GIPR, GLIS1, GNAZ, GPC3, GPR153, GPR160, GPR18, GPR19, GPR83, GPR87, GRIA1, GRIA3, GRIK2, GRIN3A, GRPR, GRTP1, GSG1L, GUCA1A, GUCA1ANB-GUCA1A, H2AC18, H2AC19,
H2AC4, H2AC8, H4C1, H4C11, H4C12, H4C13, H4C14, H4C15, H4C16, H4C2, H4C3, H4C4, H4C5, H4C6, H4C8, H4C9, HABP2, HAPLN1, HDAC9, HECW1, HHIPL1, HIC1, HLA-DQB1, HLA-DQB2, HLA-DRB1,
HLA-DRB3, HLA-DRB4, HLA-DRB5, HPCAL4, HR, HS3ST2, HS6ST2, HSD17B2, HSPA1A, HSPA2, HSPA4L, HTRA3, HTT, ID4, IER5, IFIT3, IFITM1, IFITM10, IFITM3, IGF2, IGLON5, IL18R1, IL1R1, IL7R, INA,
INAFM1, INAVA, INHBB, INPP5D, IQCN, IQSEC3, IRAK1, IRF4, ITGA11, ITGA4, ITM2C, JAG2, JUNB, KCNG1, KCNH1, KCNH2, KCNIP1, KCNMB2, KCTD12, KCTD16, KCTD20, KIF26A, KITLG, KLF5, KLF9,
KLHL14, KLHL4, KREMEN2, L1CAM, LAMC2, LAMP3, LAMP5, LDLRAD4, LEF1, LGI1, LGR5, LHX1, LINGO1, LIPH, LMO1, LMTK1, LOX, LPL, LRRTM2, LRRTM3, LRRTM4, LRTM2, LUM, LYNX1, LYNX1-SLURP2,
MAB21L1, MAP7D2, MAPK11, MAPK13, MARVELD2, MCHR1, MCM10, MFAP4, MIR4435-2HG, MKRN3, MLPH, MMP23B, MMP7, MOXD1, MPZL3, MS4A6A, MS4A6E, MSX2, MT1X, MT2A, MTMR11, MYBPC2, MYBPHL, MYLK, NANOS1,
NCKAP5, NDST3, NEBL, NEFL, NEIL2, NETO1, NEURL1, NFIA, NIBAN1, NID1, NID2, NKAIN2, NLGN3, NME3, NOS1, NOS2, NPNT, NPPC, NPTX1, NQO2, NR2F1, NRG1, NRG3, NRP2, NSG1,
NT5E, NTRK3, NTS, NUAK1, NXPH2, OAF, OCA2, OLFM2, OLFM3, OLFML2B, ORC1, OSBP2, OSMR, OTX1, OTX2, P2RY1, P2RY14, PAMR1, PAX5, PCDH10, PCDH15, PCDH17, PCDH8, PCDHA10, PCDHA6,
PCDHA8, PCDHB16, PCDHGA10, PCDHGB4, PCSK1, PDE1A, PDE1B, PDE1C, PDE4A, PDIA3, PDLIM1, PDLIM3, PDPN, PEDS1, PEDS1-UBE2V1, PEX5L, PGAM2, PGM5, PHYHIPL, PIGBOS1, PIK3AP1, PIK3CG, PIPOX, PLAUR, PLCL2,
PLEKHA6, PLPPR2, PLVAP, PLXNA2, PLXNA4, PMEL, PNMA3, PNMT, POSTN, POU2F2, POU3F1, PPP1R1A, PPP2R2B, PRDM16, PRIM1, PRKCH, PRKG1, PRPS1, PRR7, PRRT4, PRRX1, PRSS33, PRUNE2, PSD, PSMB8,
PTCHD4, PTGDS, PTGER4, PTHLH, PTN, PTP4A3, PTPRB, PTPRJ, PTPRN, PTPRZ1, PTX3, PYGM, RAB7B, RAPGEF5, RARRES2, RASGEF1A, RASSF2, RCAN2, RCN3, RCSD1, REEP1, RELN, REPS2, RETREG1, RGS16,
RGS20, RGS8, RGS9, RHOH, RIPK4, RLBP1, RMI2, RNF128, RNF144B, RNF212, ROBO2, ROR2, RPP25, RPS6KA6, RTN4RL1, RUNX1T1, RUNX3, RYR2, RYR3, S100A11, SAT1, SBSPON, SCN7A, SDC2, SEMA3A,
SEMA6D, SEPTIN5, SERINC3, SERPINB9, SERPINF1, SERTAD4, SGCD, SGK1, SHC4, SHFL, SHISA2, SHISA9, SHMT1, SIGIRR, SLC16A3, SLC17A9, SLC2A12, SLC30A8, SLC4A8, SLC5A12, SLC6A17, SLC6A9, SLC7A4, SLC7A7, SLC8A3,
SLC9A7, SLFN11, SLFN13, SLIT3, SLITRK5, SLITRK6, SMOC1, SMTNL2, SNED1, SOCS2, SOD3, SORCS1, SOX1, SOX5, SOX8, SP8, SPATA18, SPECC1, SPNS2, SPOCK1, SPOCK2, SPON2, SPTBN5, SRPX2, ST3GAL1,
ST6GAL2, ST6GALNAC5, STAC, STARD10, STC1, STEAP3, STIM2, STMN2, STUM, SULF1, SULF2, SV2C, SYNE2, SYNE3, SYNPR, SYT4, SYT7, SYTL1, TAFA2, TAGLN, TBX3, TENT5A, TFF1, TFPI, TGM2,
TH, THBD, THBS2, THBS4, TINAGL1, TLR4, TM4SF1, TMCC3, TMED10, TMEM132B, TMEM132C, TMEM150C, TMEM160, TMEM163, TMEM178A, TMEM190, TMOD1, TNC, TNFAIP2, TNFRSF10A, TNFRSF10B, TNFRSF10C, TNFRSF10D, TNFRSF11B, TNFRSF18,
TNFRSF9, TNFSF10, TNNI1, TOX3, TP53, TRH, TRIM55, TSHZ2, TSPAN11, TSPO, TTC29, TTYH1, TTYH2, UNC13A, UNC5A, UNC5D, UNC80, VAT1L, VCAN, VEGFA, VGLL3, VMO1, VSNL1, WFDC1, WFIKKN1,
WNK4, YWHAZ, ZAP70, ZDHHC23, ZFP28, ZFP42, ZFPM2, ZMAT3, ZMAT4, ZNF469

Study: GSE118088
